Compound: mercaptopurine
Species: Homo sapiens
Database: DSigDB
Evidence: expression signature from Connectivity Map microarrays

Down in MCF7 cells (3):
CCND1, EIF5, MYBL1

Up in MCF7 cells (12):
- GPR87 (G protein-coupled receptor 87)
- HERPUD1 (homocysteine inducible ER protein with ubiquitin like domain 1)
- GDF15 (growth differentiation factor 15)
- MIR612 (microRNA 612)
- NEAT1 (nuclear paraspeckle assembly transcript 1)
- CDKN1A (cyclin dependent kinase inhibitor 1A)
- CCNG2 (cyclin G2)
- HSPA13 (heat shock protein family A (Hsp70) member 13)
- GADD45A (growth arrest and DNA damage inducible alpha)
- AKR1C3 (aldo-keto reductase family 1 member C3)
- DNAJB9 (DnaJ heat shock protein family (Hsp40) member B9)
- KITLG (KIT ligand)

Down in PC3 cells (4):
SOX9, FST, PLAU, SNAI2

Up in PC3 cells (3):
FN1, SCD5, TWIST1
